CPC004 HEPG2 6H-testosterone-10.0
Homo sapiens, Enrichr library LINCS L1000 Chem Pert

Set type: genes differentially expressed after treatment with a drug or compound
Resource: https://clue.io/

Up-regulated or higher (33):
HESX1 PDE4DIP DTL GTF2E2 TALDO1 CALM1 BLOC1S1 PMP22 B3GALT4 NR2F6 DOCK9 BAHCC1 GOSR1 AGR2 CDC42BPA CRB1 EPS8 DYRK1B PMPCA PNLIPRP2 GNAI3 AZI2 ADD3 ITGB3 KCNJ12
GATA3 CCR3 ASAH1 ST3GAL6 NPBWR2 ITCH GABRP ACO1

Down-regulated or lower (33):
ACO2, AKAP1, APBB1, ARHGAP19, ARHGAP22, BNIP3, COL4A3, CYSLTR2, EFHC2, ETS1, EZH2, FBLN1, GABPB1, GATA2, GNA11, H2BC8, HMOX1, KCNMA1, KCNQ2, KLHL20, L1CAM, LHX1, MPP3, MPZL1, MTCL1,
MTHFD2, MVB12B, OPRM1, PPP1CA, RGS10, RNF39, ZNF132, ZNF451
